Organism: Homo sapiens
Source: CM4AI KOLF21J CRISPRi Gene Perturbation Atlas, Harmonizome

Up-regulated genes (298):
ABCC9, ABHD12B, ABT1, ACSBG1, ACSS1, ADAD2, ADAMTSL2, ADIRF, AKR1D1, AKR7A3, AMN, ANAPC16, ANKRD61, AOAH, APBB1IP, APC2, ARFGEF1, ARHGAP26, ARHGDIG, ART1, ATP1A1, ATP6V0D2, BATF, BCL2L10, BEND4,
C12orf42, C1orf116, C1orf52, C1QL2, C20orf96, C5orf24, CAD, CANX, CAPN6, CATIP, CBLIF, CCDC195, CCDC91, CD160, CD68, CFAP70, CHRNB3, CISH, CLCN1, CLEC20A, CLEC4G, CNTN4, COL8A2, COMMD10, CPB2,
CPZ, CRIP1, CSMD3, CST1, CSTF2T, CTSH, CYP7B1, DCAF17, DEPP1, DNAI7, DPF3, DRC5, E2F6, EDDM3A, EFHB, EGR2, ELFN1, EPN3, ERFE, ETV3L, ETV7, EXOC1L, FAM186A, FBXO38, FBXO41,
FCHSD1, FEN1, FGF20, FHL3, FMO1, FRMPD1, FUNDC1, GABRA1, GABRG1, GALNT9, GALNTL5, GALR1, GBP4, GFRA2, GLIPR1, GNAZ, GNG3, GNLY, GOLGA6L7, GPR22, GPR82, GSC, GSTA4, GYS2, H3-3A,
HAPLN3, HBA2, HES7, HLA-DPA1, HLA-DRA, HMGN4, HSD17B6, HSD3B7, HYPK, IDUA, IFT70B, IL17REL, INSYN2B, IZUMO4, JARID2, KANK3, KCNK3, KCNMB1, KCNS1, KLF4, KLF9, KLHL34, KLK14, LACTB, LAMP5,
LCN15, LDLRAP1, LGALS9, LHFPL2, LHX6, LINGO3, LMLN, LMNTD2, LOC124900467, LOXHD1, LRRC10B, LRRC43, LRRC55, LRRC72, LTC4S, LYG2, MAFB, MANSC4, MAP2K6, MBLAC1, MEAF6, MICA, MLN, MMP3, MOCOS,
MOGAT3, MROH7, MTG1, MTMR11, MUC1, MYH13, MYH6, NCKAP5, NEU4, NFKB2, NLRC4, NLRP7, NOP16, NPFFR1, NR1I3, NR5A1, NSD1, NTSR1, OR2A5, OR2AT4, OR52E5, OTOL1, OVOL3, PADI3, PAG1,
PARP10, PCDHA10, PCDHA7, PCDHAC1, PCDHGB1, PCDHGB7, PDE6B, PIPOX, PKHD1, PKNOX1, PLA2G4A, PLCL1, PLSCR1, POC1B-DUSP6, POF1B, PPP1R3G, PRCD, PRDM6, PRELP, PROC, PRPS2, PRR15, PRSS22, PSD3, PSTPIP1,
PTPRB, PTPRC, PVRIG, PYCARD, PYGM, R3HDM1, RASD1, RASGRP3, RASSF6, RCAN2, RGCC, RIIAD1, RNASE7, RNF166, RORA, RPL26L1, RPS6KA4, RSPH9, SAPCD1, SCART1, SDSL, SEPTIN5, SERPINA5, SFRP5, SFTA2,
SIM2, SIT1, SLC14A1, SLC17A7, SLC22A25, SLC24A5, SLC26A1, SLC26A8, SLC45A3, SLC4A9, SLC5A8, SLC8A3, SMIM10, SMNDC1, SNPH, SPAAR, SPAG4, SPATA16, SPATA31H1, SPI1, SPMIP3, SPOCK2, SS18, STARD7, STK26,
STX11, SULT1A3, SULT1C4, SV2C, TAF7L, TAS2R19, TCL1B, TCN1, TEX29, TEX53, TFB2M, TGFB1, TGIF2, THRSP, TLE6, TLR7, TMC3, TMEM179B, TMEM42, TMSB15C, TNFRSF18, TOR4A, TP63, TRIM68, TRPV6,
TSPEAR, TSSK6, TTC3, TTLL10, UACA, UBE2L5, UIMC1, USP6, UTS2, VSTM1, VTA1, WNT3A, XRN2, YJU2B, ZFP69, ZNF135, ZNF208, ZNF350, ZNF441, ZNF471, ZNF534, ZNF628, ZNF829

Silenced gene: AAGAB
